Gene set: NRBP1 knockdown 96h MCF7
Species: Homo sapiens
Database: Enrichr library L1000 Kinase and GPCR Perturbations
Set type: genes differentially expressed after knockdown, knockout, mutation or overexpression of the named gene
Resource: https://clue.io/

Up-regulated or higher (300):
TNKS, RPS9, NIPAL3, DRICH1, POMP, YTHDC1, GPR50, ABO, SLC67A1-AS, MINAR1, TIMM22, USP46, ZNF550, DCAF4, HES2, CHRNB4, KRT35, FGF6, CORIN, HOXA6, FBXW10B, TULP1, FBXL8, GSC2, CRYGC,
FGF18, USP53, IL36R, UTP3, TLE4, TTC38, CRACDL, STRN4, KIF25-AS1, FLJ13224, CASP10, FLJ21369, TAS2R4, FUT5, TRIM48, LIMD1, INO80B, CC2D1A, SSTR2, DNAI2, PRO2964, PCDHA6, BLTP1, CACNA1G, SMAD6,
DNM1, BTN2A2, CLASP2, PIK3CG, EFNA2, PDE6C, PLEKHH3, CDX4, IL5RA, DMPK, ZNF132, MATN4, NOL12, PLA2R1, RAB3D, ABCA4, FOXD3, STATH, FEZF2, GDF11, CTIF, GPR135, RHO, SMG7-AS1, GAL3ST1,
PCDHGA9, DYRK2, INSL6, LMF1, KCNH6, LAMB4, GH2, NDOR1, KIR3DL3, PAPOLB, IDUA, TBKBP1, CACNG5, RPL12, CSN1S1, SLC49A3, WIZ, PKNOX1, EPM2A, SLC19A4P, LYZL6, ARIH2, KLHL35, VENTXP1, BARX1,
PTGES2, UBOX5, CRX, BTG4, FBXL18, OTUD4, SHANK2, ZBTB33, CYSLTR2, HTR5A, KRT83, ADARB2, DDO, TAF1C, ZNF480, CHRNA4, ZNF134, XCR1, FNDC8, HR44, NGDN, KIR3DS1, GPR45, PRDM16, FAM53B,
FSCN2, RPL7, RDH8, RBMXL2, SP2, OR2H2, ADRA1B, ZNF304, RPL28, URB1, BIRC7, CALCR, RPL10, CRTAM, NXPE3, LOC100130741, DNAH2, PVT1, FUT4, NPPC, HCRTR2, PCDHA2, FOXD2, CIITA, INSL5,
TRIM46, GPR37L1, EPHA1, FOXL1, PMS2P4, RANBP3, TSPY1, CLEC16A, PLA2G2F, GNAT1, LPAL2, PTGDR, NPHP1, S1PR2, RPL15, ITPKC, FAU, GLS, LINC00652, STAG3, TP73, LTC4S, MTNR1B, GRID2, UBE3A,
H2BC15, TRPC2, TAAR5, DOP1A, PYHIN1, LMX1B, GSG1, UBXN1, FOXH1, C6orf120, NEUROD4, MECP2, LOC79015, RERGL, RNASEL, NEUROG2, POU2F3, ADAMTS8, ASIC3, QTMAN, BRSK2, HCG26, ZNF668, THPO, ZPR1P1,
CACNB1, ARHGEF16, HOXA3, ELL, MR1, IDH1, HRH2, PHAF1, HERC3, NHLH2, TACR1, CNTN2, ARL4D, SSUH2, SIGLEC8, H2BC3, HUWE1, DRC11, MYO7B, DUOX1, NMUR1, H2AC15, SCN7A, TUBA1B, RHBDL1,
SNX3, PCDHGA3, MYBPC3, SCNN1G, HEXA-AS1, POM121L2, FGF8, ZFP69B, KIR2DS3, PDE6B, BCL9, CRYAA, CARD9, RPL13A, PRDM9, EGOT, ARHGAP33, COL14A1, LOC100134713, ATP2B3, PCDHGC3, FOXB1, TLX2, ATPAF2, SMG5,
LBX1, ADAMTSL2, MIP, ZNF614, CORO7, USB1, MLL4, RPS28, AANAT, ZNF324, CCL27, TEX28, OSBPL7, GRIN2C, GAS8-AS1, PDE12, PPM1B, MAU2, CDK3, WNT3, P2RX2, LALBA, RFX1, KCNC4, DGKQ,
SOS2, KERA, KIR3DX1, GCNT4, ZHX3, RSPH14, MGAT3, PPIP5K1, SMAD5-AS1, MC3R, TEF, FRMD4B, KRTAP2-4, CFTR, TRMT44, NECTIN1, SCNN1D, KIR2DL3, PAPOLG, ZNF710, PBOV1, GOSR2, ITGB3, EPS15L1, TEX13A

Down-regulated or lower (300):
LINC01558, SLC35H1, NOVA2, GPATCH4, OR1E1, PRPS1L1, RPL3, CREG1, SPTBN4, G6PC2, KLHL22, GSTT4, PDE11A, HNRNPA2B1, HDAC11, OR3A1, BAIAP3, RPAIN, RASAL2, MCUR1, OR2B6, RRH, STAMBPL1, IL17A, ZNF355P,
NUDT7, HRH3, ZBED8, ANP32CP, IL9R, H4C13, CIDEA, AFF3, OSGEPL1, PRKACG, LOC100130331, OSGIN2, L3MBTL1, CEACAM3, MTERF1, MED31, LGALS13, ADAM20, GJC2, KIAA0087, PTPRJ, CSNK1G1, CRYBB2, TLK1, IFNA10,
ADCY10, PKLR, IFNA17, PRDM5, ASIP, NR5A2, IL21, BBS7, NSD3, RNF17, IFNA7, CD5, HYDIN, ADAMTS6, CETN1, RPL11, RHOC, IARS2, ZNF484, CD28, SSX7, PARD6A, CDC5L, COPB2, MED16,
ZNF839, RGSL1, CYB561, ID2B, GOLGA2, NARF, GPLD1, OR5I1, CNTN5, CACNA1E, IFNA16, IFNA21, GRM6, NOL7, ADAM5, ITGB1, GALR1, GNA12, MAP7D3, CCIN, FAM66D, DLEC1, MARS1, CRYZL1, FN3K,
FAM204A, PIGO, FAM153A, SNTG2, PRKN, MASP1, CEP250, ZNF384, H3-4, IFNA14, TBCCD1, LOC399904, NUDT6, COX5B, SIRT5, AKAP3, SPAG11A, ZSWIM1, SLC39A9, GML, DLG1, IFNA4, GNRHR, CYLC1, GIT2,
TAS2R8, EPO, ABCD2, TRADD, MAPK8IP2, CLUL1, BCAP29, MBOAT7, UTP25, ZFR2, B4GALT7, WRNIP1, SLCO1A2, RPL8, DMC1, MED18, OR7E24, CDH12, EIF2B5, CYP20A1, RASSF8, ZNF343, TACO1, GPN2, BRME1,
LOC100128640, CST8, OR7C1, VCPIP1, SRPK2, TRPA1, TNIP3, CASP5, TARS1, NOS1, RINT1, PUF60, ZNF286A, LCOR, OR2C1, TUBGCP2, CFAP70, GOLGA6A, BLZF1, GPX5, RBBP5, USP20, PIGL, ADAM30, APBB2,
MECOM, OR1F1, SLC2A11, PRO2012, CHRM2, OVOL1, ADAMTS12, LRIT1, RGS6, FAM224A, ZNF471, BUD31, USP49, ZNF235, EBNA1BP2, TTC1, PRAMEF12, S100A5, SIRT3, MS4A5, CCDC121, SIRPG, CHRNA6, LUZP4, KNL1,
SIRT4, CFAP46, ADAM18, ANGEL1, RPN1, OR7E87P, CEP41, RGR, AKIRIN2-AS1, RBMY2FP, CCR4, ATP5F1B, CHMP2B, DRD2, HRH4, RALGPS2, RPL24, HS3ST3B1, OR7C2, CHRNE, RTEL1, MTRF1L, LINC01587, AVP, SCN11A,
IL1RAPL2, RPE65, SPINT3, MTMR10, DDR1-DT, EXOC6B, RPS6, ZNF287, LHCGR, MEA1, IFNA2, CCDC144A, CRHR1, GSTZ1, TBL1Y, SUZ12P1, AURKAIP1, PLSCR2, COG4, AGGF1, GPR107, DOC2B, TMEM94, ABI2, C10orf88,
CDH20, KRT38, ITGB1BP1, ABCD4, SMO, NENF, KIF24, PMCHL1, FBXO38, VAMP4, EIF4G2, TRPC5, GGTLC2, SLC25A30, ST3GAL4, LOC100294145, XRCC6, ZNF41, KXD1, ACRV1, PPARA, CRYBB1, COQ9, ERP29, TNFRSF4,
DKFZP547G183, INVS, JPH2, COQ8B, TMEM214, ELOA2, TRMO, HLCS, SGSM3, NSUN7, BPESC1, PPIL2, LOC100093698, MPI, CENPO, PTTG2, RPS3A, GP6, SAFB, DGCR5, MAGEC3, DUS4L, PPP1R2, MRPL52, MRPL41
